Gene set: INS
Species: Homo sapiens
Database: Harmonizome dataset LINCS L1000 CMAP CRISPR Knockout Consensus Signatures
Description: insulin. After removal of the precursor signal peptide, proinsulin is post-translationally cleaved into three peptides: the B chain and A chain peptides, which are covalently linked via two disulfide bonds to form insulin, and C-peptide. Binding of insulin to the insulin receptor (INSR) stimulates glucose uptake. A multitude of mutant alleles with phenotypic effects have been identified. There is a read-through gene, INS-IGF2, which overlaps with this gene at the 5' region and with the IGF2 gene at the 3' region. Alternative splicing results in multiple transcript variants. [provided by RefSeq, Jun 2010] (NCBI Entrez Gene Database, 3630)
Link: https://ncbi.nlm.nih.gov/gene/3630
Set type: gene perturbation
Association: gene-gene associations by differential expression of gene A following perturbation of gene B
Measurement: gene expression by L1000 assay

Increased expression (250):
RPS4Y1, LCN2, RNF167, TACSTD2, TGM2, S100P, AQP3, TGFBI, HSPA1A, FN1, AMIGO2, MSMB, KYNU, MICAL1, LAMC2, EIF1AY, TCN1, TNFAIP3, CXCL1, HMGCS1, GSDME, TACC2, ABCC3, SORL1, SERPINB6,
PALLD, KDM5D, RRBP1, S100A8, CUX1, ADO, INHBA, KLK11, PLXNB2, NKX3-1, PDZK1IP1, INAVA, COL7A1, ALDH3B1, ADAMTS1, CXCL2, CCND1, AKR1C2, MINK1, ZNF185, QPCT, SIDT2, TFPI2, TRIM29, IL1RN,
GPRC5A, CXCL5, CYP1B1, S100A2, SERPINB2, CEACAM5, CDK5RAP3, TUG1, ASAP2, S100A11, LAMP1, CD9, RETREG2, TSPAN8, PMEPA1, SCGB1A1, LAMB3, PAPSS2, NEAT1, KRT6A, SLC7A7, G0S2, CRISP3, STK38, KCNJ15,
CNOT4, FBN2, ERCC5, KLK2, SPATA20, KLK3, IRS2, FAM50A, OLFM4, CYTH1, LAMP3, TLE4, ALDH3A1, SPRR3, SEC16A, CTPS1, UBR4, SFN, PAN2, SLPI, TCIRG1, KRT7, CXCL8, NACC2, DNAJB2,
HSPB8, MVP, TRIM16, KRT18, DUSP4, COCH, FBP1, SKIC2, ARHGEF18, DEGS1, IRF9, RHCG, LTBP2, PAEP, GRN, SMAD7, UPK1B, GPX2, FLRT3, SLC3A1, SYNE1, ABHD2, C5AR1, SNCA, GPX3,
BGN, CDR2L, TBC1D8, MAGED1, LIPG, HDLBP, AKR1C1, COL16A1, PLCB3, MATN2, DST, PRKCA, PGGHG, MTMR11, ZSWIM8, ERBB2, WDR45, RCBTB2, PLXNA1, CRTC3, NCOR2, NCOA3, RIN2, DDAH1, USP47,
STK26, RABEP2, FOSB, PTHLH, TUFT1, NDNF, TBL1X, CEACAM6, TPPP3, BPGM, YBX3, CSTA, SGPL1, ABHD4, ENGASE, CRNN, ACADVL, MSLN, STUB1, IRAK1, SIK1, TAPBP, MUC5B, TCTA, WDR6,
CSK, ERBB3, MEIS1, FTSJ3, NBPF10, MAST4, KANK2, FZD2, PKD1P1, WNT5B, FXYD2, EFHD2, BICC1, WWC3, COL4A3, AGR2, THSD7A, TBX3, IL7R, PDGFC, WDR13, CXCL3, RRAGD, ALDH1A3, KCNJ16,
SF3B2, MMP7, ADGRE5, SRRT, GAREM1, NEK9, NCF2, RBM10, PABPC4, RBM6, NOTCH2, JAG1, TJP2, DHRS2, CNPPD1, PICALM, TGFA, PLBD1, YLPM1, ACP5, BRD4, FGR, SMC1A, KRT13, FARP1,
AHNAK2, DDX5, RBM34, TMEM176B, SRC, KLC1, PKD2, KAZN, ZYX, WBP2, PER1, MN1, KRT17, SMURF1, SLC16A4, INPPL1, P3H2, RAP1GAP2, TNFRSF10B, JUP, MKRN1, RBCK1, LIMCH1, NUMA1, TNFSF13

Decreased expression (250):
SCGB1D2, CHP1, SCGB2A1, MT1E, DNAJA3, CA2, CNN3, CXCL14, FABP4, HSD17B2, SCGB2A2, ADH1B, SLC16A1, LUM, FCGBP, CHAC1, PDP1, MT1F, XIC, LOX, SLC26A3, ESR1, ENPP2, CLDND1, MS4A12,
CXCL12, HHEX, PLP1, CLEC2B, COX7B, RTN2, MRPL39, HPGD, COMMD10, ID3, RCN2, ATG5, CPE, COL3A1, HSPB1, COMMD8, DCN, PDE4B, MT1G, ZG16, NDUFB6, SSR3, NDUFAB1, FZD6, NDUFS4,
STMN2, TCEAL9, PRKAR2B, AK4, LYPLA1, NDUFB3, LAPTM4B, FASTKD3, EIF5A, BEX3, RCAN1, SLC39A14, BTG3, ADIPOQ, OIP5, ZNF395, WDR7, F3, AP3S1, CRABP1, TMEM70, MRPL13, CCNC, MAT2B, CEACAM1,
TPD52, MRPS28, CLCA4, CHI3L1, GPR37, CALB2, RPA3, CA4, ABCD3, SCN3A, SKP1, MEN1, MAD2L1, SPRY1, FAM3C, HINT1, CYB5R4, CAV1, ARNT2, NDUFV2, ATP5PF, GUCA2A, PLK1, ADAMDEC1, CAPZA2,
CTSG, KCNJ2, CRIP1, CASP2, ASPN, MFAP5, ID1, PLIN1, AGPAT5, TMEM126B, NDUFB5, CCL8, NR5A2, DUT, UGT2B17, RSL24D1, TMEM158, SNX7, GARS1, PLEKHF2, TYRP1, SERPINF1, SCARB2, GCG, PRG2,
RBBP4, MRPS30, CD200, CKS2, GGH, CYTL1, LY96, MOCS2, SPTSSA, NDFIP1, PSMA6, HSPA13, CGRRF1, AQP8, TMEM50B, ERAP1, RGCC, EGLN3, IMPA1, RBX1, SELENOW, UBE2E3, CSRP3, CRABP2, PSMA3,
PLS3, COXFA4, ID2, RBBP8, RNPS1, CD164, SLC1A3, AP1AR, MT1H, TXNL1, GDE1, RPRD1A, MEX3D, MED28, LRRC40, SELENOP, ACSL5, ADH1C, P2RY14, ACTB, FBN1, PTPRZ1, PSAT1, CLCA1, NUP37,
YIPF5, CD59, ITGAE, UGP2, POLE2, TIPRL, CD36, GFAP, UQCRQ, ATP5F1C, CFH, GRAMD2B, TXNDC9, PSMD10, RPS6KA5, ZEB1, NDN, TPGS2, ZNHIT3, PDCD10, APOBEC3B, PEG3, SNRPG, GPA33, HNRNPL,
ENY2, TMEM14B, SELENOF, GUCA2B, MTERF3, PCK1, RELN, GATC, MEP1A, NAT1, JAM2, GTF2A2, CLDN8, PNO1, CETN3, GEMIN2, YWHAH, SMAD5, CXCL10, RAB4A, SLC26A2, FABP7, MARCKS, LRRC15, RANBP1,
PRELID3B, FRZB, STRN3, CRIP2, UNG, BSG, FAM162A, KLK5, F2RL1, SAMSN1, MRPL35, POLR3K, MSX1, UBE2N, GREM2, EDN3, CKS1B, SDHAF3, CHIC2, PDGFD, TFPI, HPGDS, PRDX3, UBE2B, SUMO1
